Gene list: AB-67-SF89_0.1uM
Species: Homo sapiens
Database: Harmonizome dataset NIBR DRUG-seq U2OS MoA Box Gene Expression Profiles
Description: Dose=0.1uM (Novartis)
Set type: drug perturbation
Association: gene-drug perturbation associations by differential expression of gene following drug perturbation
Measurement: gene expression by RNA-seq

Increased expression (3):
PPDPF, APRT, AP2S1

Decreased expression (5):
JPT1 RPL11 PIM3 ELAVL1 RPS4X
